# AA-29-ZN08_0.01uM

Organism: Homo sapiens
Source: Harmonizome dataset NIBR DRUG-seq U2OS MoA Box Gene Expression Profiles
Set type: drug perturbation
Association: gene-drug perturbation associations by differential expression of gene following drug perturbation
Measurement: gene expression by RNA-seq

Dose=0.01uM, 1-[2-(2-Ethyltetrazol-5-yl)ethyl]-3-[5-(3-fluoro-4-methylsulfonylphenyl)-4-methyl-1,3-thiazol-2-yl]urea, Phosphatidylinositol 3-Kinase gamma (PI3Kgamma) Inhibitors targeting PIK3CG (Novartis, 57466811)

Increased expression (9):
TMSB10, FAU, TALDO1, RPL31, RPLP1, RPS26, C19orf33, ANXA2, UQCRQ

Decreased expression (4):
RPL11, NFKBIA, LRRC37B, SAV1

Link: https://pubchem.ncbi.nlm.nih.gov/compound/57466811
